Gene set: BRD-A59145032_-666_PC3_6.0_h_10.0_um
Species: Homo sapiens
Database: Harmonizome dataset LINCS L1000 CMAP Signatures of Differentially Expressed Genes for Small Molecules
Set type: small molecule perturbation
Association: gene-small molecule associations by differential expression of gene following small molecule perturbation
Measurement: gene expression by L1000 assay

Increased expression (28):
- CD52 (CD52 molecule)
- AKR1C1 (aldo-keto reductase family 1 member C1)
- HSPH1 (heat shock protein family H (Hsp110) member 1)
- ABCC1 (ATP binding cassette subfamily C member 1 (ABCC1 blood group))
- IL1R2 (interleukin 1 receptor type 2)
- HSPA1A (heat shock protein family A (Hsp70) member 1A)
- HSPA6 (heat shock protein family A (Hsp70) member 6)
- SLC7A11 (solute carrier family 7 member 11)
- JUN (Jun proto-oncogene, AP-1 transcription factor subunit)
- DNAJB1 (DnaJ heat shock protein family (Hsp40) member B1)
- GCLM (glutamate-cysteine ligase modifier subunit)
- DNAJC6 (DnaJ heat shock protein family (Hsp40) member C6)
- AKR1C2 (aldo-keto reductase family 1 member C2)
- CD163 (CD163 molecule)
- TPM2 (tropomyosin 2)
- RFX5 (regulatory factor X5)
- PRAME (PRAME nuclear receptor transcriptional regulator)
- BAG3 (BAG cochaperone 3)
- 1060P11.3
- MYC (MYC proto-oncogene, bHLH transcription factor)
- UGDH (UDP-glucose 6-dehydrogenase)
- TXNRD1 (thioredoxin reductase 1)
- RGS10 (regulator of G protein signaling 10)
- HBB (hemoglobin subunit beta)
- HLA-DQA1 (major histocompatibility complex, class II, DQ alpha 1)
- MT1F (metallothionein 1F)
- HMOX1 (heme oxygenase 1)
- NQO1 (NAD(P)H quinone dehydrogenase 1)

Decreased expression (18):
ALDH2, CCL5, CCNA2, EFEMP1, G0S2, GNLY, HSD11B1, ID4, ITM2A, KIF20A, NKG7, PBX1, PTCH1, RGS2, SLPI, STOM, TFF1, TSPAN12
